Set: CPC014 A549 24H-BRD-K52911425-10.0
Species: Homo sapiens
Database: Enrichr library LINCS L1000 Chem Pert
Set type: genes differentially expressed after treatment with a drug or compound
Resource: https://clue.io/

Up-regulated or higher (49):
- ALDH1L1 (aldehyde dehydrogenase 1 family member L1)
- CAV2 (caveolin 2)
- HTR5A (5-hydroxytryptamine receptor 5A)
- ALG12 (ALG12 alpha-1,6-mannosyltransferase)
- DPY19L4 (dpy-19 like 4)
- TBX10 (T-box transcription factor 10)
- DNM1L (dynamin 1L)
- NAXD (NAD(P)HX dehydratase)
- DTX2 (deltex E3 ubiquitin ligase 2)
- LMO4 (LIM domain only 4)
- FOXC2 (forkhead box C2)
- HCCS (holocytochrome c synthase)
- ETV2 (ETS variant transcription factor 2)
- IGLL1 (immunoglobulin lambda like polypeptide 1)
- NOTCH1 (notch receptor 1)
- GNB5 (G protein subunit beta 5)
- IL17RC (interleukin 17 receptor C)
- STK10 (serine/threonine kinase 10)
- DPT (dermatopontin)
- WSB1 (WD repeat and SOCS box containing 1)
- TFEB (transcription factor EB)
- CDC14A (cell division cycle 14A)
- ELP4 (elongator acetyltransferase complex subunit 4)
- KIAA0509
- FERMT2 (FERM domain containing kindlin 2)
- TCF20 (transcription factor 20)
- CASP6 (caspase 6)
- IFNW1 (interferon omega 1)
- GNAT1 (G protein subunit alpha transducin 1)
- HSPA1L (heat shock protein family A (Hsp70) member 1 like)
- NR4A1 (nuclear receptor subfamily 4 group A member 1)
- DNAJC6 (DnaJ heat shock protein family (Hsp40) member C6)
- HUS1 (HUS1 checkpoint clamp component)
- TCF12 (transcription factor 12)
- ZWINT (ZW10 interacting kinetochore protein)
- ADK (adenosine kinase)
- BHLHE40 (basic helix-loop-helix family member e40)
- CD40 (CD40 molecule)
- DSG2 (desmoglein 2)
- CLASP2 (cytoplasmic linker associated protein 2)
- GSDME (gasdermin E)
- CCL17 (C-C motif chemokine ligand 17)
- TACC2 (transforming acidic coiled-coil containing protein 2)
- FRS2 (fibroblast growth factor receptor substrate 2)
- CHRDL1 (chordin like 1)
- CDK2AP1 (cyclin dependent kinase 2 associated protein 1)
- C1orf35 (chromosome 1 open reading frame 35)
- ASCL1 (achaete-scute family bHLH transcription factor 1)
- CTTN (cortactin)

Down-regulated or lower (96):
- ALOX12B (arachidonate 12-lipoxygenase, 12R type)
- CD59 (CD59 molecule (CD59 blood group))
- CHD9 (chromodomain helicase DNA binding protein 9)
- SPX (spexin hormone)
- CDC14B (cell division cycle 14B)
- AQP1 (aquaporin 1 (Colton blood group))
- CD86 (CD86 molecule)
- DNAAF1 (dynein axonemal assembly factor 1)
- EED (embryonic ectoderm development)
- FERMT2 (FERM domain containing kindlin 2)
- RBM15B (RNA binding motif protein 15B)
- AP4S1 (adaptor related protein complex 4 subunit sigma 1)
- CACNA1I (calcium voltage-gated channel subunit alpha1 I)
- ASRGL1 (asparaginase and isoaspartyl peptidase 1)
- SNCA (synuclein alpha)
- DEGS1 (delta 4-desaturase, sphingolipid 1)
- H2AC8 (H2A clustered histone 8)
- TFDP1 (transcription factor Dp-1)
- BBX (BBX high mobility group box domain containing)
- ALOX12 (arachidonate 12-lipoxygenase, 12S type)
- GDF2 (growth differentiation factor 2)
- FADS3 (fatty acid desaturase 3)
- REX1BD (required for excision 1-B domain containing)
- ASB1 (ankyrin repeat and SOCS box containing 1)
- GRID2 (glutamate ionotropic receptor delta type subunit 2)
- ANXA2 (annexin A2)
- CYTL1 (cytokine like 1)
- H3C11 (H3 clustered histone 11)
- RFC2 (replication factor C subunit 2)
- HAMP (hepcidin antimicrobial peptide)
- CLDN7 (claudin 7)
- THAP11 (THAP domain containing 11)
- FOXK2 (forkhead box K2)
- FKBP4 (FKBP prolyl isomerase 4)
- SLC52A1 (solute carrier family 52 member 1)
- CES3 (carboxylesterase 3)
- CFLAR (CASP8 and FADD like apoptosis regulator)
- CD84 (CD84 molecule)
- ACOT13 (acyl-CoA thioesterase 13)
- STAT5B (signal transducer and activator of transcription 5B)
- LAGE3 (L antigen family member 3)
- KLHL21 (kelch like family member 21)
- CDKL5 (cyclin dependent kinase like 5)
- EIF4EBP1 (eukaryotic translation initiation factor 4E binding protein 1)
- ACTR5 (actin related protein 5)
- EPS8L2 (EPS8 signaling adaptor L2)
- DFFB (DNA fragmentation factor subunit beta)
- BABAM2 (BRISC and BRCA1 A complex member 2)
- TIMP2 (TIMP metallopeptidase inhibitor 2)
- CD7 (CD7 molecule)
- CHI3L1 (chitinase 3 like 1)
- PSME2 (proteasome activator subunit 2)
- CCL19 (C-C motif chemokine ligand 19)
- IFNA2 (interferon alpha 2)
- GNAS (GNAS complex locus)
- ARMC9 (armadillo repeat containing 9)
- ADAM3A (ADAM metallopeptidase domain 3A (pseudogene))
- AAK1 (AP2 associated kinase 1)
- ACTB (actin beta)
- ERLIN1 (ER lipid raft associated 1)
- ATP6V1D (ATPase H+ transporting V1 subunit D)
- ARHGDIB (Rho GDP dissociation inhibitor beta)
- FIRRM (FIGNL1 interacting regulator of recombination and mitosis)
- SH3BP5 (SH3 domain binding protein 5)
- ANKRD36BP2 (ankyrin repeat domain 36B pseudogene 2)
- ANXA5 (annexin A5)
- CHD7 (chromodomain helicase DNA binding protein 7)
- TIMELESS (timeless circadian regulator)
- ADAM5 (ADAM metallopeptidase domain 5 (pseudogene))
- COL5A1 (collagen type V alpha 1 chain)
- SATB1 (SATB homeobox 1)
- ADH5 (alcohol dehydrogenase 5 (class III), chi polypeptide)
- ADGRB3 (adhesion G protein-coupled receptor B3)
- GALNT2 (polypeptide N-acetylgalactosaminyltransferase 2)
- OXCT1 (3-oxoacid CoA-transferase 1)
- MRPS2 (mitochondrial ribosomal protein S2)
- CCPG1 (cell cycle progression 1)
- CALR (calreticulin)
- ESS2 (ess-2 spliceosome associated protein)
- KXD1 (KxDL motif containing 1)
- ESRRA (estrogen related receptor alpha)
- DUSP3 (dual specificity phosphatase 3)
- MROH9 (maestro heat like repeat family member 9)
- BTBD7 (BTB domain containing 7)
- RRP8 (ribosomal RNA processing 8)
- GUCA2B (guanylate cyclase activator 2B)
- TNIP1 (TNFAIP3 interacting protein 1)
- HROB (homologous recombination factor with OB-fold)
- CIAO3 (cytosolic iron-sulfur assembly component 3)
- GFI1B (growth factor independent 1B transcriptional repressor)
- AURKA (aurora kinase A)
- DAXX (death domain associated protein)
- BTC (betacellulin)
- JMJD6 (jumonji domain containing 6, arginine demethylase and lysine hydroxylase)
- ADCY1 (adenylate cyclase 1)
- CDC27 (cell division cycle 27)
